Organism: Homo sapiens
Source: Enrichr library LINCS L1000 Chem Pert Consensus Sigs
Set type: genes differentially expressed after treatment with a drug or compound
Resource: https://maayanlab.cloud/sigcom-lincs/#/Download

Up-regulated or higher (244):
ACOT9, ACSL1, ADAM9, ADCY1, ADM, ADSL, AGL, AKR1B1, AKR1B10, AKR1C1, AKR1C2, AKR1C3, ALDH1A1, ALDH3A1, AMD1, ANP32E, ANPEP, ANXA1, APOBEC3B, ARL8B, ARNT2, ASPH, ATP11B, ATP13A3, ATP2C1,
BASP1, BCAM, BCLAF1, BTBD1, C5AR1, CA12, CAB39, CAMSAP2, CAPZA2, CCL20, CCNB2, CD38, CD40, CD52, CD69, CD9, CDC25B, CEMIP, CEMIP2, CENPB, CHUK, CIAO3, CITED2, CNIH1, COPS3,
CPE, CREB1, CRMP1, CRNKL1, CTNND1, CXCL10, CXCL11, CXCL9, CYFIP2, CYP1A1, CYP1B1, CYTH1, DCK, DEFA4, DEK, DGKD, DLD, DMXL2, DNMBP, DUSP11, EIF1B, ELP1, EVI2A, EXT1, FABP4,
FADS3, FAM168B, FBXL5, FGR, FHL1, FUT1, FZD6, G3BP1, GADD45A, GBE1, GHITM, GNG11, GOLT1B, GPATCH8, GPER1, GPRC5A, GPX3, GREM1, GRIA2, GRK5, GZMA, HBB, HBD, HOXB2, HSPA8,
ID1, IDO1, IFRD1, IL10RA, ITGA2B, ITGAE, ITGAV, IVNS1ABP, JAG1, JAK1, KANK1, KAT2B, KIF5B, KLRB1, KYNU, LCN2, LDOC1, LGALS2, LRIG1, LRPPRC, LYN, LYPD1, MED13, MFF, MIOS,
MKKS, MOB4, MREG, MRPL13, MTMR2, NAMPT, NCKAP1, NDUFA5, NDUFB5, NDUFB8, NMD3, NMU, NPTN, NR3C1, NRP1, NT5E, ODC1, ORC1, PAX5, PDCD10, PDE4A, PDE8A, PEG10, PFKM, PFN2,
PHACTR2, PHTF2, PIEZO1, PIK3CA, PLA2G4A, PLCB1, PLOD2, PLPP3, PMP22, POLB, PPP1R3C, PRAME, PRKAR2B, PSME3, PSMF1, PTP4A1, PTPN3, RALB, RASGRP1, RBM7, RCHY1, REG1A, REG3A, REV3L, RGCC,
RGS2, RIT1, RNF167, RNF6, ROCK1, ROCK2, RSU1, RTN1, S100A9, SCAND1, SDC2, SERPINB2, SGMS1, SIRPA, SLC22A17, SLC26A2, SLC37A4, SLC39A6, SLC4A2, SLC7A7, SMAD4, SMAD7, SMS, SOCS1, SOCS2,
SRGN, SUN1, SV2A, TBL1XR1, TCL1A, TERF2, TFPI2, TFRC, TGFB1, TGM2, THAP11, THBS1, TIMM9, TIPARP, TLK2, TLN1, TMEM123, TMEM126B, TMEM14A, TMEM14B, TMEM158, TMEM165, TMX4, TNFRSF11B, TNFRSF21,
TOP2B, TPSAB1, TPSB2, TSPAN12, TSPYL5, TVP23B, TWF1, UBP1, UGDH, USP3, USP7, UXS1, VEGFA, VPREB3, VTCN1, WTAP, YME1L1, ZC3H15, ZFAND1

Down-regulated or lower (250):
ABAT, ABCA8, ABCG2, ABHD11, ACTN4, ADAM28, ADRB2, AGR2, AHNAK2, AK4, AKIRIN1, ANG, ANO1, ANOS1, ANXA10, APOE, AQP1, ARHGDIB, ARHGEF40, ARPC1B, ASS1, AUTS2, BACE2, BAX, BHLHE41,
BST2, BUD23, C1R, C1RL, C7, CAPN3, CARHSP1, CD99, CDH3, CEACAM1, CEACAM5, CFH, CFI, CHEK1, CLU, COL14A1, COL18A1, COL1A1, COL1A2, COLEC11, CRABP1, CRYAB, CSRP2, CST1, CTBP1,
CTTN, CX3CR1, CXADR, CXCL14, CYP4B1, DACH1, DAPK1, DCN, DENND2D, DHCR24, DIRAS3, DLK1, DMD, DNMT3B, DPYSL3, DSG1, DSP, EDF1, EDNRB, EEF1D, ENPP1, EPHA3, ERAP2, ERP29, ETNPPL,
F2R, F2RL1, FABP7, FAR2, FCGBP, FDXR, FGFR3, FLNB, FLT3, FST, FSTL1, FXYD3, GALNT6, GALNT7, GM2A, GMDS, GOLGA8A, GOLGA8H, GPM6B, HAL, HEPH, HERC5, HGF, HMGCS1, HOPX,
HPGD, HSPB8, IER2, IFI27, IFI44L, IFIT1, IFIT3, IFITM1, IFITM2, IGF1, IKZF1, IL13RA2, IL6R, INSR, IRF7, ISLR, ITM2A, JPT1, KCNK1, KDM3A, KHDRBS3, KIF5C, KLF5, KLF6, KRT1,
KRT19, KRT2, KRT20, KRT5, LAMP5, LAP3, LAT2, LDLR, LGALS4, LIPG, LY75, LYPD3, MARCKSL1, MATN2, MEF2C, MGP, MKNK2, MT1E, MT1H, MT1X, MX1, MXRA5, MYBPC1, NDNF, NEBL,
NES, NFATC3, NFIB, NOTCH1, NR2F6, OAS1, OAS2, OASL, OGN, OPHN1, PADI2, PAK1, PDLIM1, PEBP1, PHACTR4, PIP, PLAAT3, PLEKHA5, PLIN3, PLP1, PLPP2, PRODH, PRR5L, PTGDS, PTGER4,
PTHLH, PTX3, PUF60, PWWP3A, PXDN, QPRT, RAB11FIP1, RASA4, RBMS1, RBP1, RCN1, RNF128, RPS4Y1, RSAD2, S100A11, SATB1, SCAMP1, SCGB1D2, SCGB2A1, SCGB2A2, SCNN1A, SCRIB, SELENBP1, SELENOP, SELL,
SERPINA5, SERPINB5, SERPINF1, SH3BGR, SIRT3, SLC12A2, SLC67A1, SLIT2, SORD, SORL1, SOX4, SOX9, SPARC, SPINK1, SPINK2, SPINK5, SPON2, SRPX, SRPX2, STAR, STIMATE, TACSTD2, TCN1, TENT5A, TF,
TFF1, TGFBR3, THBS2, THBS4, TMEM45A, TNFSF10, TOX, TP53, TRIM22, TRIM29, TRIM38, TSC22D2, TSPAN13, TSPAN8, TTF1, TYRP1, UBA1, UGT2B28, UNG, USP11, XAF1, XPO7, ZC3HAV1, ZMYND8, ZNF426

Gene set: PCB-126
